Gene set: Vismodegib_NCI-H2030
Species: Homo sapiens
Database: Harmonizome dataset Tahoe Therapeutics Tahoe 100M Perturbation Atlas
Description: Vismodegib perturbation in NCI-H2030 cell line (Tahoe Therapeutics)
Set type: drug perturbation
Association: gene-drug perturbation associations by differential expression of gene following drug perturbation
Measurement: gene expression by RNA-seq

Increased expression (100):
TM4SF1 TOP2A FAM107B AKAP12 PDE4D CENPF BIRC3 SEMA3C VMP1 TTC3 GLS2 ERRFI1 MCL1 POTEF PM20D1 HIVEP2 BMP6 PDLIM5 SAMD4A TFPI GOLGA4 EGR1 CENPE COPA EDIL3
DLGAP5 MKI67 RCOR1 PDXDC1 ZCCHC7 RFWD3 DOCK5 WDPCP TAF15 TBC1D8 DDAH1 GDI2 AURKA ITGB1 TASOR2 ITGA2 ATXN1 SEC31A ATP11A PMM2 UACA IBTK RRM2 UBA6 NBAS
TPX2 RIPK1 SLC4A7 MSN SMC4 ZC3HAV1 RPL3 AP3B1 WWOX IGF2BP3 BUB1 HERC4 NR4A2 PCNX1 BRD2 CYP24A1 OSMR MON2 HERC1 ARHGAP11A TENT5A GBE1 PNN MAP4K3 ETS1
FNIP1 KIAA0319 SMARCC1 TPR SUPT6H ZNF644 SLC30A7 CEP70 PCM1 TENT4A PPP1R12B P4HB PHLDB2 JMJD1C KIF23 VAPB USP34 DIAPH1 EEF1A1 THOC2 DCAF8 YLPM1 SRSF1 SCAF8 RTN4

Decreased expression (100):
FTL, HSPA5, TMSB10, MT2A, PARD3, RPL23, TXNRD1, THSD4, HSP90B1, ROBO2, RPL19, RPLP1, VIM, EIF1, MKLN1, RPS4Y1, PTMA, HSP90AA1, FGB, NRG1, ERO1A, APP, RPL36, RPS8, SVIL,
ZFAND3, IER3, HDAC9, PITPNC1, ANKRD11, CAVIN1, S100A10, PABPC1, HNRNPU, RPS19, BASP1, S100A6, RPS21, BHLHE40, PLOD2, ACTG1, RPS29, RPL8, RAD21, CUX1, MACF1, RBM39, GAPDH, PUM1, RPS12,
RPS27A, PKM, YWHAZ, AHNAK, RPL37A, STC1, EFNA5, YWHAE, BICC1, USP3, TRIO, SCD, NQO1, PAWR, COXFA4L3, CALR, UGCG, RPS6, RPS27, SLC38A1, RPL35A, NEGR1, RPL7, ANXA2, SHANK2,
ZNF207, SMURF2, ACACA, RPS3, EHBP1, RSL1D1, RPL18, NFAT5, TBL1XR1, RPLP0, RPL31, BABAM2, GRAMD1B, KMT2E, RPL34, ZNF292, SIK3, CTNNB1, CYP1B1, ANXA1, RPS23, EEF2, DYRK1A, CYRIB, NAP1L1
